pridinol
Homo sapiens, DSigDB

Evidence: expression signature from Connectivity Map microarrays

Down in HL60 cells (9):
- TFAP2A (transcription factor AP-2 alpha)
- SSX1 (SSX family member 1)
- PTGER3 (prostaglandin E receptor 3)
- POLH (DNA polymerase eta)
- SIX3 (SIX homeobox 3)
- DMP1 (dentin matrix acidic phosphoprotein 1)
- PDX1 (pancreatic and duodenal homeobox 1)
- ABO (ABO, alpha 1-3-N-acetylgalactosaminyltransferase and alpha 1-3-galactosyltransferase)
- SPTLC3 (serine palmitoyltransferase long chain base subunit 3)

Up in MCF7 cells (1):
- EGR3 (early growth response 3)
